Patz1 Damage Responsive Inhibits GSE65864 1
Mus musculus, Enrichr library RNAseq Automatic GEO Signatures Mouse

Study: GSE65864
Set type: genes differentially expressed between conditions of a GEO RNA-seq study

Up-regulated or higher (250):
Ppbp, Col12a1, Amd2, Nopchap1, Nars1, Eln, Rflnb, Tent5b, Dhrs3, Rasgrp3, Flrt2, Pitpnm3, Nell2, Chmp4c, Adam19, Bltp3b, Klf13, Esd, Jak2, Dhrs9, Zfp74, Abr, Grid2, Tmeff2, Anxa8,
S100a10, Rxylt1, Acta2, Actg2, Lmo7, Gpx8, Adamts12, Rai14, Phldb2, Sorbs2, Serpinf1, Ndufs5, Lmod1, Ahcyl, Skic3, Sh3kbp1, Slc38a6, Aldh1l2, Cyria, Sh3glb1, Itgbl1, Fermt2, Fhl1, Unc5c, Cdh10,
Gm14150, Mtdh, Fbln5, Sfn, Parm1, Ndufa12-ps, Vcan, Niban1, Cflar, Dstn, Eno1, Lama4, Oxr1, Emilin2, Tpm2, Cdc42bpa, Nek7, Cav1, Amacr, Mtrnr2l7, Grem2, Inhba, Stmn2, Glrx, Tma7-ps,
Zfp991, Ctsl, Otud7a, Ghr, Glce, Rpl34-ps1, Aspn, Kif5c, P4ha1, Tdg-ps2, Glud1, Bdnf, Dynlt3, C1qtnf12, Zzef1, Tgm2, Ercc1, Efemp1, Tlr4, Prkar2b, Serpinb2, Ero1a, S100a4, Tnfrsf1b, Rpl11,
Prelp, Dmd, Csrp1, Rab3gap1, Eno3, Jam2, Pdlim5, Adamtsl3, Rps7-ps3, Tmem123, Apbb1ip, Loxl3, Specc1, Smim15, Golim4, Crim1, Dkk2, Col6a3, Gsta4, Hbp1, Slc7a11, Des, Lurap1l, Tmem47, S1pr1,
Arl5a, Ecscr, Kctd12b, Zfp982, Itgav, Edil3, Ptgs1, Gm8113, Zfp984, Gm6685, Ro60, Pdpn, Nrn1, Ccdc80, Emp1, Acta1, Camk2d, Nudcd3, Fxyd5, Fzd6, Znf41-ps, Spire1, Pcdh7, Hdac1, Parp8,
Nptx2, Iqgap2, Mfap5, Col3a1, Pdgfrl, Pde4dip, Tdg-ps, Gm7993, Tvp23b, Sh3bgrl, Igfbp2, Nexn, Cop1, Tmsb4x, Col4a1, Thbd, Rplp0, Ccng1, RP24-229E19.1, Cxcl14, Hmgn2, Cnn1, Nid1, Itga5, Cavin2,
Gimap9, Crct1, P2ry10b, C1qtnf3, Trnp1, Capza1, Pik3c2a, Myl12b, Ltbp1, Itga8, Loxl4, Gm8797, Acan, Rpl30, Picalm, Rasa4, Serinc2, mt-Nd4, Rnf150, Poldip3, Cpe, Prune2, Asb5, Pter, Bmpr1b,
Pdlim1, Cd59a, Slitrk5, Camsap2, Wnk1, Dusp4, Serpinb6a, Cthrc1, Ecm1, Snrpa1, Myh11, RP23-179K7.3, Ctsk, Rabggtb, Rfk, Col11a1, S100a11, Mbnl1, Gpc3, Plac8, Cfl2, Galnt18, Serpinb9b, Hs6st2, Gm8116,
Npr3, Ptprb, Tll1, Pcsk9, Jag1, Gpc4, Lox, Arhgef28, Tpd52, Lrrk2, Fmod, Rtl3, Wdr31, Brinp1, Sema3a, Slc38a2, Egfr, Adam12, Zfp992, Eif3e, Sgms1, Prss23, Antxr2, Nipal4, Ano1

Down-regulated or lower (250):
Scd2, Gm6206, Mex3a, Il1rl1, Ccn5, Ndnf, Arsk, Oaf, Sec16b, Sema3f, Peg3, Col7a1, Gja1, Fbln1, Galnt2, Loxl1, Nab2, Mmp2, Arl4c, Ltbp3, Megf8, Asah1, Glis3, Tmem176a, Actg1,
Slc29a1, Fdps, Msln, Il11, Igf2, Rps7, Gm6969, Zfp874a, Cebpb, Stab1, Marcksl1, Ercc2, Stard13, Trib2, B4galt5, Spp1, Mme, Gas2l1, Gcn1, Col6a2, Pkp1, Fdft1, Actb, Nes, Uggt2,
Pdzd7, Carnmt1, Capza1-ps1, Gramd4, Clstn1, Als2cl, Wdr6, Stxbp2, Slc1a5, Ezr, Myh9, Ccm2, S1pr3, Rspo2, Snapc1, Zfp429, Septin9, Tle3, Tnk2, Tnc, F2rl1, Cdh18, Gjb2, Thbs2, Rps6ka1,
Dlk1, Gzme, Myo10, Olfml2b, Sorcs2, Prmt2ip, Mecom, Col5a3, Pxdn, Fam43a, Stat5a, Ass1, Twist2, Bahcc1, Pdzrn3, Sox9, Fuca1, Igfbp5, Ttyh3, Cyb5r3, Tspan4, Erf, Enpp2, Hdac1-ps, Fbn2,
Rpl34, Gm8730, Kif21b, Acvrl1, H2af-ps2, Adcy7, Card10, Gm9625, Adgra2, Gfra1, Lsp1, Wfdc2, Lyz2, Crabp1, Nfatc4, Lrrc15, Ahr, Ptk7, Krt7, Ccbe1, Mri1, Cic, Ntn4, Aldh1a3, Pop4,
Col16a1, Fosl2, Tgfbr2, Gpc1, Eno1b, Aqp1, Tro, Rims2, Cast, Adam8, Emilin1, Tnn, Klf9, Adora2b, Adamts2, Itga3, Sema5a, Ikbke, Tmem176b, GM20503, Mcpt8, Atp11a, Fgfr2, Agrn, Hdac5,
Cyp1b1, Ube2m, Pdlim4, Il1rn, Sod3, Hnrnpa0, Tnrc18, Arhgdib, Mcm5, S100a7a, Ctsh, Plxnd1, Clcn6, Ralgds, Insyn1, Ank, Lrrc32, Ldlr, Gas1, Plat, Fasn, Vasn, Cxcl12, Ly6e, Tuba1a,
Angptl7, Lama5, Irx3, Arid5b, Col6a1, Scarf2, Srebf2, Cd276, Gm12191, Rps9, H13, Ncor2, Hebp2, Gpr153, Tmed2b, Inhbb, Sulf2, Sdc4, Rgl1, Gm10182, Cacng7, Hmgb2, Plxnb2, Ptprs, Nynrin,
Tpm1, Rarg, Arhgef40, Anpep, Myl12a, Col27a1, Artn, Adcyap1r1, Cul7, Ssh1, Col18a1, Nudc, Olfml3, Apcdd1, Smad3, Psmd8, Cyp51, Slco4a1, Sfxn2, Mapk13, Rpl13a, Lss, Dnm1, Pcdhgb8, Anxa1,
Wnt10a, Adamts4, Sympk, Ahcy, Lgr5, Gm14303, Notch1, Pdgfra, Hjurp, Ahrr, Uhrf1, Ube2ql1, Stard4, Jund, Tor3a, Gm8276, Dkk3, BC002163, Rgs2, Atp13a2, Lipg, Cdc42bpg, Dhcr24, Ttc9, Tdg
